Organism: Homo sapiens
Source: Enrichr library LINCS L1000 Chem Pert
Set type: genes differentially expressed after treatment with a drug or compound
Resource: https://clue.io/

Up-regulated or higher (174):
AAMDC ABHD2 ACAN ACAP1 ACP1 ACTG1 ADAM10 ADCYAP1 ADH1B ADH5 AKAP13 AKR1B1 AKR1C2 ALDH1L1 ANP32A AOX1 APEH APMAP APOE ARHGEF3 ARID1A ARID5A ASB4 ASRGL1 ATF1
ATG9A ATP1A1 ATXN10 AURKB AZGP1P1 BAP1 BBLN BCL2L14 BCR BEX4 BNC2 C11ORF48 C2CD2L C2CD5 C5 CACNA1D CAV2 CBLL1 CCDC106 CCDC86 CCL25 CCND2 CD40 CDC14B CDH3
CDHR1 CEBPD CENPN CEP76 CFH CHMP4A CHRNA9 CHRNG CLCN7 CLN3 CNTN1 COL8A2 COQ8B CPA4 CPD CPED1 CRIM1 CROCC CRTC1 CRTC3 CRY2 CTRB2 CYP2J2 CYP2R1 CYP2W1
CZIB DBH DCAF10 DCAF11 DDX18 DNAH9 DNAJB1 DNMT3L DPM2 DPM3 DRD2 DSC2 DYNC2LI1 DYNLT1 EHD1 ELP3 EMC7 ENPP1 EPN2 EPOR ERLIN1 ESR2 EZH1 FBXO9 FOXE1
FOXRED2 FUT1 GAA GDI2 GRID2 GTSE1 GZMA HLA-DRA HNRNPAB HNRNPH3 HRC HSD17B11 HUNK HUS1 IL16 IL4R INTS9 ITGA4 ITM2B JUN KAT7 KHDRBS3 KIF2C LAP3 LGALS4
LILRB3 LIMCH1 LINC03124 LOXL1 MAIP1 MAP2K2 MAU2 MIIP MNAT1 MPIG6B MSX1 MVB12B NBR1 NEUROG3 NOSIP NOTCH1 PHKB PKP3 PNLIPRP2 POLD4 POLE2 POLR2I PRB1 PRKAG2 PROS1
PRY PTK2B RARB RBM15B RPA2 RRAGA RRP8 SNCA STXBP2 TAX1BP1 TGFB2 THAP11 TIMM8A TJAP1 TMEM230 TNFAIP8 TRAP1 TRAPPC3 UBE2C UBQLN2 UNC93B1 VWA7 WASHC3 YJU2

Down-regulated or lower (198):
ZNF862, CCNK, COL10A1, ADGRB3, GOLPH3, FXYD3, WASF3, LINC01565, PLEKHJ1, FOLH1, ALAD, GPX7, KIFBP, FZD7, ADGRE3, PSME2, BCL6, FRAT2, FGFR3, TRIM2, CNOT4, COX6A1, IKBKB, MBTPS1, ACAA2,
APC2, BTBD7, ARHGDIB, SLC37A4, ZDHHC6, CRYBB1, GMIP, FLAD1, CAPN9, PEX11A, BAD, CD164, PTPN21, CD47, ANKRD2, GORASP2, ADH5, CADM4, FBXO5, AGGF1, CNPY2, PTPRC, ITGB5, CEP85, CDKL5,
CACNG2, ASTN1, LAGE3, BZW1, ATP8B4, ADAM5, GABPB1, HLA-DMA, EVA1B, SACK1E, MAPKAPK5, FLJ11292, STAT5B, CTNND1, KIF14, EGFR, C8A, ADCY1, AMD1, CDHR5, GPATCH1, NTRK2, EPHA4, GPR161, ADRB2,
ZC2HC1C, CNOT2, CASK, PTK2, COX5B, AMH, USP7, COL4A6, ACTR5, ANXA2, GFI1B, IKBKE, TUBB6, TIMM17B, PSD4, COMT, SATB1, CETP, LSR, ACTB, CYP1A1, ARMC8, BCAR3, MAPKAPK2, CD86,
EED, EPHB1, CAPRIN1, COL5A1, CALR, EIF4E2, GTF2E2, CMA1, CES3, BHLHE40, PAFAH1B3, TMEM267, CHST3, CAPNS1, EPS8L2, MACF1, HPGDS, APPBP2, PAFAH1B1, ANO10, DDX5, ITGB4, DDX3X, PPIA, C7,
COPZ1, DLX4, ARL3, ANXA3, DBN1, EIF4EBP1, DEGS1, CNTNAP1, ACRV1, CRB1, MYL9, ANKRD27, HNF4A, B4GALT7, EPB41L1, CHRNA4, COCH, SLC1A1, H2AZ2, ASB1, ATRX, GK, LYRM1, GJB5, CDC14A,
APOA1, BABAM2, CNTLN, HADHA, TOR1A, ANKHD1, GUCY1A2, OXCT1, DNAJC1, ATP6V1A, ADAM3A, ARL1, CLDN11, DDX27, CDC42EP3, ATP5MJ, DUSP3, JMJD6, H2AC4, SPAG7, FERMT2, GPATCH3, PRUNE1, DDOST, ACTA1,
ANKLE2, NENF, KYAT3, NPY, AURKA, LDAH, ANKRD12, H2AC6, GABRG2, COPB2, GRN, CYP2C9, CHI3L1, DCAKD, CENPA, GIPC1, ATP6V1D, ARHGAP25, H2AC8, FGFR2, CDC16, ADGRA2, PRKACA

Set: CPC006 PC3 24H-dg-041-40.0
